Organism: Rattus norvegicus
Source: Enrichr library DrugMatrix
Set type: genes differentially expressed in rat or human cells and tissues after a compound
Resource: https://ntp.niehs.nih.gov/drugmatrix/

Up-regulated or higher (318):
Spcs3 Micos10 Fasn Psmc5 Esd LOC685548 Copz1 Pfkfb1 Vdac3 Sec11a Pigr Crot Ndufb5 Nqo1 Hcfc1r1 Me1 Akr1a1 Tbca Afg3l2 Acly Itih3 Slc2a2 Rpsa Mpst Lyplal1
Selenop Ccs Lamtor4 Gadd45gip1 Gatad2a Psmb7 Cxxc5 Mrps7 Sqor Uimc1 Hacl1 Mrps16 Mrps30 C5h1orf210 Cyp3a18 Rnf7 Masp2 RGD1563521 Ei24 Suclg1 C1qbp Alb Grhpr Amfr Dazap1
Ndufb7 Snrpel1 Psma4 Shmt2 Fkbp1a Hadh Rps19 Cdo1 Psmc1 Dhrs1 Park7 Apoo Hoga1 Gys2 Mrpl16 Ppp1r3c Ugt2b15 Mtarc1 Gart Eef1g Cdk9 Trappc6a Stard10 LOC366772 Fmo3
Gstm1 Gsta3 Gsta2 Proc Wsb2 CES5 Pdk1 Dhtkd1 Taldo1 Cp Perp Nupr1 Fmo5 Mrps35 Tars1 Nudt4 Cyp51 Csad Cyp2c6 Tubb4b RGD1561181 Acaa2 Luc7l2 Psma1 Slc25a3 Gamt
Gfm1 Ninj1 Haao Apoe Rpl39 Pabir1 Mat1a Slc22a1 Fkbp11 Fabp1 Reep6 Tmem53 Gjb1 Cycs Commd5 LOC120101643 Bri3 Ran Bkgd Churc1 Ndufs2 Srm G0s2 Serpind1 Pklr
Ssr2 Arg1 Cisd1 UGT1A6 Cept1 Fmo1 Med25 Cebpa Lrpap1 Atp5f1a Ugp2 Gc Selenbp1 Cyp2c22 Upb1 Dstn Serpina3n Mif Ndufs7 Cops9 Pon1 Ndufa5 Asgr1 Lman1 Orm1
Atp5f1d Psmd9 Acox2 Mrpl18 Acyp1 Uqcrh Rps8 Rpl6 Ndufa3 Rps10 Tmem248 Manf Tmem97 Nsdhl Rpl23 Fh Mxd4 Pcca Uqcrc2 Cpb2 Dmgdh Hsbp1 Cyb5a Tmem98 Cyp1a2
Cyp3a23-3a1 Auh Nr1h4 Ppcs Desi2 Xylb Sod1 Tmem205 Ethe1 Pbld1 SULT1C1 Mrps11 Aasdhppt Ppdpf Ybx1 Gdi2 Icam1 Wdr83os Rnd2 Ugdh Timm13 Havcr1 Mrps12 Dnajb9 Eif2s2
Ang Npepl1 Clu Fam162a Ppif Hnrnpm Atp5mf Apoa2 C9 Scp2 Ephx1 Pyroxd2 Cox7a2l Dnajc3 Eif3h Pgk1 Ufsp2 Mrps18b Rpl32 P4hb Slc38a3 Pacsin3 Mrps14 Ndufv2 Gcgr
Nnt Tpt1 Trappc5 Rnf139 Ndufa10l1 Akr1d1 Stard7 Serpina3m Ftcd Mtch2 Lamp1 Gsr Enpp2 Mrpl15 Plpp3 Ldhal1 Lgals8 Sccpdh Lrp11 Nme2 Gtf2h5 Ca3 Pgm1 Mrpl41 Ppp2r1b
Fads1 Agxt2 Sdhd G6pc1 Atp5f1c HSD3B Atp5mc3 Dlat Oaf Serp1 Mrps25 Nipsnap1 Cideb Smim14 Rab5if Pgrmc1 Cmc1 Rnase4 Atp5mc1 Dpys Higd2a Nipsnap3a Acad8 Sult1e1 Ehd1
Gckr Tram1 Pgam1 Tnfrsf9 Nme1 Hnrnpf Psme2 Rnasek Chpt1 Slc37a4 Tuba1b Acadm Ptgr1 Atp5pb Emc3 Ebpl Tmed2 Bcas2 Mpc1 Bsg Farsb Cth Clpx Tnfsf12 Ctsd
Mbl1 Aifm1 Serpina3c Trap1 Rps20 Lhpp Sult1a1 Raly Timm8a1 Immt Adi1 Pcbp1 Pacc1 Apcs Pex19 Mtss1 Azgp1

Down-regulated or lower (282):
A2m, Abcc2, Abcc6, Abhd2, Acaa1b, Acadl, Acads, Acadvl, Acox1, Acsl1, Acsl4, Acta2, Adamts1, Adamtsl4, Adh1c, Adora3, Adtrp, Ahcy, Aif1, Akr1c14, Akr7a3, Alas2, Aldh3a2, Aldh6a1, Amacr,
Anapc11, Anapc2, Anpep, Ap2m1, Apoa1, Apoa5, Arap1, Asic3, Tat, Atf3, Atp1b1, Atp5mc2, Bola1, Btf3, Btg2, Bzw1, C17h6orf62-ps1, C18h18orf32, C1qa, C1qb, C1qc, C4bpb, Canx, Cavin3, Ccl6,
Cd14, Cd302, Cd63, Cd74, Cdh1, Chst10, Cib2, Cisd3, Clec4f, Clk4, Coa5, Comt, Cops4, Cox5a, Cpn1, Cpt1a, Crat, Csrp1, Ctdsp1, Ctsc, Ctss, Cxcl1, Cxcl12, Cyp2a2, Cyp2f4,
Cyp4f6, Cyp7a1, Dab2ip, Dapk1, Depp1, Diaph1, Dlc1, Dnase1l3, Dnpep, Dpyd, Dusp2, Echdc1, Eci3, Eef2, Ehhadh, Eif2s1, Eif4a1, Enc1, Enpp1, Erlin1, F10, Faap24, Fabp7, Fahd2a, Fbp1,
Fbxw5, Fcgrt, Fcna, Fth1, Gadd45a, Gck, Gclm, Ghdc, Glod5, Glyatl2, Gnmt, Gstt3, Gusb, H1f0, Hao2, Helz2, Hmga2, Hp, Hprt1, Hrg, Hsd17b6, Hspa8, Hspe1, Ibsp, Ier2,
Insig2, Ip6k1, Itm2c, Kat2b, Katnbl1, Kdelr1, Pnp, Kynu, Lamtor1, Lcat, Ldha, LOC100125365, Lrp1, Map2k5, Marchf6, Mfsd2a, Mgat3, Mgst1, Mrpl28, Mrps23, Mrps5, Msmo1, Msrb1, Mst1, Mvd,
Mvk, Myh9, Nap1l4, Napa, Net1, Nherf1, Nit2, Nlgn2, Notch2, Nptxr, Nr0b2, Nrep, Nudt7, Oas1k, Osgin1, Pah, Papss2, Paxx, Pck1, Pdia3, Pdia5, Pecr, Pemt, Pet100, Pgap6,
Phlda3, Pkdcc, Plac8, Plg, Plk2, Pnpla2, Pnrc1, Polr2i, Popdc2, Ppa1, Prdx1, Prodh2, Prph, Psma5, Psma6, Psmb3, Psmc2, Psme1, Psme4, Psmg1, Pttg1ip, Rab11a, Rab17, Rack1, Rai14,
Rarres2, Rbis, Rbm8a, Retsat, RGD1309362, Rnf10, Rnf5, Rpl10, Rpl10a, Rpl12, Rpl29, Rps15, Rps17, Rps6, RT1-Da, S100a9, Sar1b, Sars1, Sc5d, Scarb1, Sdf2l1, Sephs2, Serf2, Serpina11, Serping1,
Sert1, Sf3b2, Slc10a1, Slc19a2, Slc22a7, Slc25a20, Slc27a2, Slc38a2, Slc7a9, Slco1a1, Slco2b1, Slpi, Sparc, Sptbn1, Srd5a1, Stac3, Stat2, Stk10, Sub1, Sult2a1, Sumo3, Sypl1, Tacr1, Tbce, Tcp1,
Timm23, Tmed7, Tmem14c, Tmem150a, Tmem176a, Tmem256, Tmem50a, Tnfaip1, Tollip, Tsku, Tspan12, Tst, Txn1, Tyrobp, Ube2b, Ube2l6, Ubl3, Urod, Use1, Uso1, Usp18, Usp2, Usp3, Vegfa, Vps29,
Vps51, Wbp2, Yipf1, Ypel3, Zdhhc16, Zfp36, Zfp36l1

Gene set: Tocainide-224 mg/kg in Corn Oil-Rat-Liver-5d
